Set: BRD-K97440728
Species: Homo sapiens
Database: Harmonizome dataset LINCS L1000 CMAP Chemical Perturbation Consensus Signatures
Set type: small molecule perturbation
Association: gene-small molecule associations by differential expression of gene following small molecule perturbation
Measurement: gene expression by L1000 assay

Increased expression (11):
LSM5, SMC1A, SIRT3, AXIN1, XIC, DLX4, PPP2R3A, TFF1, TYMS, FUT8, KPLCE

Decreased expression (14):
CHN1, DCUN1D4, MRPS16, RPS4Y1, PRKY, USP9Y, TTC9, FDPS, EIF1AY, DDX3Y, TTTY15, GRB7, CTNNA2, PIK3CA
